Organism: Homo sapiens
Source: Enrichr library LINCS L1000 Chem Pert
Set type: genes differentially expressed after treatment with a drug or compound
Resource: https://clue.io/

Up-regulated or higher (272):
CASP1, BUB1, ZFAND5, CNMD, CEP68, ASIC2, HNF4G, COPZ2, GADD45A, PPAN, ANKRD10, TFDP2, BCL6, PNMA2, DDX28, CACNA1D, IVNS1ABP, MBNL3, REG1CP, CNTN1, GULP1, CEP104, GABRB3, CCND3, MAU2,
PKP3, EML4, CCND1, MPC2, HLF, ITPR1, DYNLT1, ARHGEF15, FNBP1, DHPS, JUN, AHR, FAM168B, DICER1, DKK3, NPBWR2, HSD17B11, SLC30A10, CHD1L, DAG1, PMP22, CCND2, EPOR, RAD50, KHDRBS3,
BAP1, SH3BP5, IGSF9B, CLU, CDK4, ROBO3, ZKSCAN5, ZNF586, IL17RC, ANXA11, PRY, COQ8B, GYPA, EZH2, PMM2, SPACA9, PRKAG2, ACTG1, CCDC59, KLKB1, AK2, CSTF2, INPP5D, CYP2R1, CALU,
CCDC25, CDHR1, ADH5, RFC2, PPIL2, GUCY1B1, DLEC1, HNRNPAB, HIGD2A, RFX1, ABHD17B, SMG7-AS1, BRS3, ARHGEF10, FN1, ELF5, PTPRF, MACROH2A1, BBX, NREP, CTBP1, AKR1B1, CHMP1B, GRM1, MAP3K7,
STIMATE, APOO, DCAF10, SYK, KLRC3, HSPG2, EPS8, C5, ANP32A, KXD1, HIC2, FOXRED2, CYP46A1, ST3GAL6, DDX4, WWC2, DBI, UBE2C, AIRIM, ITGB3BP, CCL25, C11orf71, BIRC2, RPL31, CASP6,
AP2S1, APOE, ATP5F1D, APPBP2, IKBKB, FAAP100, FSCN1, B3GALT2, CCHCR1, PMPCA, CNPY2, HAUS5, MIA2, NR2F6, ITGB1, GTF2H3, ETV2, RITA1, GLUL, DTNB, KIRREL1, B4GALT4, CYP3A43, TAF1A, ATP11A,
IQCH, BTD, VAV3, NOX4, ATP6V1E1, ABHD2, HEBP1, PTK2B, AASS, CBLL1, NRP2, CILP, FBXL12, HTR5A, ERLIN1, ARID1A, CDH15, ANGPTL2, DPM2, CPA2, CCR9, ITGB3, PRCP, PTN, HSP90B1,
DERA, DNAI2, LAMB4, RARB, RPS5, INVS, G6PC2, VWA7, TCERG1, MELK, PCM1, DCTD, HOMER2, CENPI, MPIG6B, OAT, CTBP2, CMC2, PSMD9, BSPRY, C11ORF48, LIMCH1, ITGA4, CEP72, CA6,
COL1A1, ESD, AQP1, HMX1, PNLIPRP2, IKBKE, NCR3, ATP2B2, MAP2K2, GNL3LP1, ENSA, CALM3, RBMX, HFE, ADCYAP1, TAF4, CZIB, P4HA2, ARHGAP28, PLXDC1, ZNF287, TKFC, LOXL1, BID, LRRC14,
CD99, RUNX1, EDEM3, INTS3, HSPH1, NOSIP, CDKN2A, COX7C, ARG2, DDX31, WASHC3, RNF167, CFH, ADIPOR1, FOSL2, SORBS3, TBC1D9B, SOWAHC, CHRNA9, PCCB, HLTF, ANKRA2, KIF18B, HIGD1B, PPID,
AP1M2, NUSAP1, PLEC, CAPZA2, KAT7, CDKN1C, JPT2, DYRK2, RNF34, BCKDK, RHOV, CCDC106, ARHGEF3, SLC19A4P, EZH1, EHD1, ATG9A, BAHCC1, CDH3, DCAF11, CNIH3, COL11A2

Down-regulated or lower (227):
LRRC41, BCL6, GAP43, ITCH, CLDN18, GRB14, KCNK15, ASGR2, FOXG1, BRCA2, GNPTAB, RASA1, GALR3, GRK3, ANKLE2, FLAD1, AGFG1, STX4, SACK1E, NPAS2, ANAPC5, BDH1, ZWILCH, CACNG2, ATXN7L1,
CDC16, NUP133, CD4, ALDOA, DCAKD, FCAR, GNB1, FBXL8, ADAM5, PPP2R5D, CYP2C9, FMO2, ANKHD1, STAT5B, ELK4, CRY2, ARPP19, CLEC5A, NFIB, CEP57, APAF1, HNRNPL, EPB41L1, C14orf93, ACRV1,
H2AC8, TACC2, CASK, COA1, ATG2B, ATP2A3, GARNL3, ANXA3, HIF1A, ARPC3, CD80, WSB1, CTNNA1, AGER, CMA1, ST3GAL5, DPF2, ANXA2P3, ADAM3A, PTK2, ABHD11, CHRNE, ARSJ, COL4A6, CD164,
DOT1L, CST7, CACNG1, CD86, ARL6IP4, ALDH6A1, PPIA, DRG1, LHCGR, ANPEP, NRAS, MISP, CLEC1B, CRYAB, FXYD7, TGFBR2, ZNF768, KAZN, ADSS2, CDC14A, ACOT7, FOXK2, CRYZ, APPBP2, BBIP1,
GAPDH, DSP, CASKIN2, PAICS, AMH, DNAI1, APEX1, AJAP1, F9, DUSP3, AKTIP, PRDX3, DCAF8, HESX1, COX7A2, DAXX, CCL22, CALM3, EPRS1, NENF, COX7B, COL5A1, ZSCAN2, CDH2, CCL18,
CACNA1I, DBP, JMJD6, FBN1, AXIN1, LAGE3, EIF1, ZC2HC1C, TXNL4B, SLC25A46, ZMYM2, ACTL7A, NRP1, CEP97, ARFIP1, IL6, PRKACA, BLMH, GABBR1, PEX11A, ABHD5, CMPK1, CHKB, SCARB1, ANXA2,
GAR1, CYP3A4, BID, IKBKB, IKBKE, CYB5R4, CES3, BBLN, CTAG2, CNOT4, RTN2, DEK, CDKL5, GFRA3, CLIC1, TOR1A, CDHR5, P2RY2, C11orf58, COPB2, AGGF1, CLCC1, CPNE3, ASMT, BCAR3,
NAV2, CCR4, GUF1, IARS2, GH1, ATP6V1D, CHST3, EFNA4, DEGS1, DDX47, ANK1, HAND2, PSME2, APOA1, ZXDC, GAD2, GFI1B, EGFR, GUK1, ABHD4, FOLH1, ELMO1, MYL9, CRYAA, CLUL1,
ARL1, LSR, MAPKBP1, GMNN, CDC27, PPFIBP2, FPGT, DYNLL1, CNOT7, ZSCAN18, BRINP3, TIMM17B, CHL1, FOXD2, ELF4, IDH2, ACTB, FYN, FEV, KDSR, CCNK, KIF14, KLHL35, ALDH18A1, ASB1,
GABBR2, AMD1

Gene list: CPC006 HT29 24H-chemistry 2804-10.0
